BRD-K72414522_AZD-5438_HEPG2_24_h_3.33_um
Homo sapiens, Harmonizome dataset LINCS L1000 CMAP Signatures of Differentially Expressed Genes for Small Molecules

Set type: small molecule perturbation
Association: gene-small molecule associations by differential expression of gene following small molecule perturbation
Measurement: gene expression by L1000 assay

Increased expression (48):
TPD52, NPC1, MCTP1, CD58, GPRC5A, GSDME, GUCY1A1, IMPDH2, LRRN3, GALNT7, UTP14A, ICAM1, BHLHE41, TSPAN3, F2RL1, ARL6IP5, KPNB1, SLC39A6, CDC50B, SLC44A4, ENTPD3, ABLIM1, TNFSF10, PAX8, SLC35F2,
CTSZ, TSPAN1, ITGB6, SPTLC2, CEMIP2, ATP1B1, ATP1A1, PTGS1, TNFAIP2, MLLT3, MMP12, TM4SF1, LAPTM4B, 1060P11.3, TPD52L1, CTTN, CSDE1, AP3D1, MECOM, SOX9, DST, LIMCH1, SERPINA3

Decreased expression (88):
ADD3, ADI1, ADIRF, APOD, ARG1, ATP2A3, AZGP1, BEX1, BNIP3L, CCNA2, CDH2, CEACAM6, CEBPA, CHI3L1, COL5A2, COX5B, COX7B, COXFA4, CXCL12, DEFB1, DHRS3, DMAC2L, EAPP, ELANE, ENC1,
ENPP2, FXYD2, GATA3, GATM, GPNMB, GYG2, HAT1, HBB, HMGA2, HMGB3, HMOX1, HOXC10, HPGD, IGFBP5, IGHD, IGHM, IGKC, IGKV1-5, IGKV4-1, IGL, IGLJ3, IGLL3P, IGLV2-23, IL1R2, INHBE,
ITM2A, JCHAIN, JMJD6, KIF20A, KRT19, LGALS3, MXRA7, MYLK, NKG7, NR2F6, NR3C1, NREP, PDGFD, POLE2, RAD51AP1, RGS4, RRM2, S100A8, S100A9, SAMSN1, SERPINE2, SFRP1, SLC2A3, SORL1, SPARC,
SRGN, SRSF3, STMN1, TCF4, TF, TLE4, TMEM176A, TMEM176B, TMPO, TOX, TRIB3, TUBA4A, VAMP1
